Experiment: SRF KD HUMAN GSE22606 CREEDSID GENE 2327 DOWN
Species: Homo sapiens
Database: ChEA3 benchmark signatures
Content: genes that go down after a single transcription factor is knocked out, knocked down or overexpressed (GEO study)

Genes (270):
ACACA ITGAV MAPK6 RWDD4 ZNF32 PFKFB2 VLDLR HES6 GBP1 CDS1 H4C12 MIGA1 ZNF674-AS1 GLYATL2 APOBEC3F TRPM4 ALOX15 NT5DC1 ZMYND12 DNAJC10 GADD45G SLC44A3 PPM1K PKIB CCDC167
CMC2 BEX3 H1-2 WWTR1 PTAR1 IGFBP3 TIPARP PGM3 LINC00161 CAMK2D SLC33A1 HMGCS2 PAM RANBP6 DPP4 NCAPD3 FRK FZD5 DHRS11 TIPRL FBXL8 CLDN8 SLC4A4 MAP2 HSP90B1
SDF2L1 FICD SLITRK6 SEPHS2 NIBAN1 SGMS2 MESD NUDT2 TUBA3D GRHL1 IDH1-AS1 LAMA1 IL13RA1 PNMA1 CXCR4 SMIM30 TMEM140 PRKAB2 LPP EPHA7 AZGP1 ADD3 USP47 PRNP AMACR
BANK1 STEAP4 GGT1 DUSP28 ULK3 RABGEF1 CHD3 TMPRSS11E RAB27A ABHD5 H4C11 OIP5-AS1 KLK4 MFSD6 OR7E35P IL10RB-DT RHOU PTPN21 CTNNA2 VPS26B CTNNAL1 RAB28 SLC26A3 WFS1 ELMO2
RWDD2A SMIM31 SYBU CSPG5 MNAT1 DHRS13 ABHD6 SLC39A10 TOLLIP-DT DYNLRB2 BRMS1L HOMER1 SLC15A2 STK39 H4C8 FMO4 PMAIP1 NNMT RABEP2 TLE6 SYT4 CERS6 BET1 CMTM4 SDK1
PEX11A GGTLC3 SERPINI1 DNAJB4 DNAJB9 ARL1 TMEM170B AZGP1P1 TRIM48 DNAJC3 CDC25A EPDR1 FAAH PI4KA PMEL TMEM41B HLA-DMA TNFSF4 IGSF5 PALMD RETREG2 LIN7A INPP4B ADIPOR1 SGK1
ZNG1A EXOSC6 ZNF322 BTBD10 B3GAT3 EGF MFN1 KCNG3 RHBDD3 B3GNT2 GUCY1A1 LNPK NAT1 PTGER4 GNAI1 F5 H2BC21 ERN1 ABLIM1 SLC1A1 ANKRD22 SC5D PYM1 EPHX2 RLN1
PBX3 SPRYD4 RBM24 CRISP3 NUCB2 LGALS8 ACAD8 ADAM32 STIM1 YAP1 ENTPD3 COMMD1 USP3-AS1 TTC12 SNX10 HCG4 FIG4 GFPT1 SDC1 OSBPL6 PALLD TMCC3 THSD1P1 GBP2 CERS4
ADAMTS1 VWA5A ATAD2 NKIRAS1 TBCEL ARL4A BCAP29 MAGT1 AKTIP TSEN15 EP300-AS1 ALG9 SELENOS AQP11 SOCS2-AS1 ZNF613 PTGFR SPRYD7 CNPY3 LIN7B PEX13 WNT7B CUL4B EML1 KAT2B
LINC01213 MAK SRPRA HSPA13 BLNK PGM1 PRKAR2B GPNMB MMP10 CRIM1 DYNLT2B SLC7A11 LINC00844 CCN1 BEND4 ARFIP2 OTULIN FKBP11 SRD5A1 CREBL2 SELENOP TRAM1L1 HLA-DMB TCEAL1 SAMD8
CDC37L1 VAMP2 RIT2 FOXJ3 OSTC MOB1B CAMTA2 OR7E47P GGTLC1 PEX10 CNN2 RIT1 BBS4 CCL8 DHRS2 BRAF QSOX1 SH3BGRL2 DNASE2B GNA12
